Organism: Homo sapiens
Source: Harmonizome dataset Tahoe Therapeutics Tahoe 100M Perturbation Atlas
Set type: drug perturbation
Association: gene-drug perturbation associations by differential expression of gene following drug perturbation
Measurement: gene expression by RNA-seq

Increased expression (100):
ZFP36, AKAP12, HSP90AB1, RPS2, NPM1, RPS12, ERRFI1, DGKD, RPS16, UACA, NAP1L1, SNX14, PNISR, WWTR1, ATP13A3, RPL21, RPS3, DDIT4, GOLGA4, RPLP2, VMP1, KTN1, ZNF292, FOSL1, WDR43,
ITGA2, SET, BIRC2, TAF1D, TMEM41B, NAMPT, CHD1, SPAG9, MATR3, RNF145, OGA, YWHAQ, EIF3A, ADAM17, PRRC2C, ARRDC3, RPS8, SMAD3, AP2B1, DSTN, BNIP3, NOP58, HADHA, ARID4B, FNDC3B,
HNRNPU, ELF2, RPS7, SETD5, TRA2A, BAIAP2L1, IMMT, EIF4B, SUCO, MSN, SYNCRIP, RPL11, FXR1, ANP32B, SRP54, CALM2, NUP153, TRPM7, SPATS2L, HNRNPR, YWHAE, H1-4, EPB41L2, NFE2L2, PTBP2,
UBA2, SERF2, ESYT2, DENR, MYBL1, RPL17-C18orf32, RACK1, WDR26, CSNK1A1, NFE2L1, RPL37A, SP3, NUP58, JMJD1C, RLF, SLMAP, GRK5, KMT2E, RPS25, KLF6, NIPBL, XPO1, USP3, RSL1D1, VEZT

Decreased expression (100):
VCL, VIM, AHNAK, SLC35F3, ACTN4, SERPINE1, HSP90B1, THSD4, TMSB10, EGFR, SCD, HSPA5, KCNMA1, DST, LOC112694756, RPL35A, SAMD4B, INTS6, EIF4G3, AKT2, SDK1, MAP1B, RNF213, TNS3, PKM,
CTSD, TPM1, HSPG2, CARD18, MTHFD1L, EGR1, LPP, PITPNC1, PTK2, EHBP1, RASAL2, KCNQ5, MYO1E, EXT1, SLC38A2, ZNF780B, HERC4, TANC2, MACF1, EXOC4, GNB1, TMEM123, SFTPA2, CANX, ATG7,
ZBTB20, ATXN1, PHLDA1, UBASH3B, ERO1A, STXBP5, PTPN14, ATM, CBX3, ASAP1, EEF2, ZNF407, HMGA2, TRIO, NUP98, DIAPH2, ZSWIM6, RNF220, SEMA4B, DOCK1, GAPDH, ITPR2, AGAP1, APLP2, MYOF,
L1CAM, ASNS, SUPT3H, VPS13B, PRG2, BICD1, TCF12, ICAM1, MSRB3, HUWE1, IMMP2L, MED29, ATP5F1B, NF1, ACTG1, ZCCHC7, MAML3, PHF14, UBAP2, ZNF546, FLNA, LDHA, ARID1B, NPAS2, ATP9B

Gene set: Procainamide (hydrochloride)_PANC-1
Procainamide (hydrochloride) perturbation in PANC-1 cell line (Tahoe Therapeutics)
